Set: Oxaprozin_NCI-H661
Species: Homo sapiens
Database: Harmonizome dataset Tahoe Therapeutics Tahoe 100M Perturbation Atlas
Description: Oxaprozin perturbation in NCI-H661 cell line (Tahoe Therapeutics)
Set type: drug perturbation
Association: gene-drug perturbation associations by differential expression of gene following drug perturbation
Measurement: gene expression by RNA-seq

Increased expression (100):
- HSPD1 (heat shock protein family D (Hsp60) member 1)
- PABPC1 (poly(A) binding protein cytoplasmic 1)
- HSP90AB1 (heat shock protein 90 alpha family class B member 1)
- HSP90AA1 (heat shock protein 90 alpha family class A member 1)
- ZFAND3 (zinc finger AN1-type containing 3)
- TRIO (trio Rho guanine nucleotide exchange factor)
- TSC22D2 (TSC22 domain family member 2)
- PUM1 (pumilio RNA binding family member 1)
- STRN3 (striatin 3)
- SPAG9 (sperm associated antigen 9)
- DST (dystonin)
- YWHAE (tyrosine 3-monooxygenase/tryptophan 5-monooxygenase activation protein epsilon)
- YWHAZ (tyrosine 3-monooxygenase/tryptophan 5-monooxygenase activation protein zeta)
- CSDE1 (cold shock domain containing E1)
- ARID4B (AT-rich interaction domain 4B)
- TRA2A (transformer 2 alpha homolog)
- PCBP2 (poly(rC) binding protein 2)
- DYRK1A (dual specificity tyrosine phosphorylation regulated kinase 1A)
- WSB1 (WD repeat and SOCS box containing 1)
- TLK2 (tousled like kinase 2)
- NPM1 (nucleophosmin 1)
- SEMA3A (semaphorin 3A)
- MEMO1 (mediator of cell motility 1)
- PPP1CC (protein phosphatase 1 catalytic subunit gamma)
- CDC73 (cell division cycle 73)
- NUCKS1 (nuclear casein kinase and cyclin dependent kinase substrate 1)
- NCKAP1 (NCK associated protein 1)
- PTMA (prothymosin alpha)
- WAC (WW domain containing adaptor with coiled-coil)
- JMJD1C (jumonji domain containing 1C)
- PGAP1 (post-GPI attachment to proteins inositol deacylase 1)
- TMSB4X (thymosin beta 4 X-linked)
- GARS1 (glycyl-tRNA synthetase 1)
- MKI67 (marker of proliferation Ki-67)
- BAZ2A (bromodomain adjacent to zinc finger domain 2A)
- HNRNPA3 (heterogeneous nuclear ribonucleoprotein A3)
- TOP2A (DNA topoisomerase II alpha)
- HNRNPU (heterogeneous nuclear ribonucleoprotein U)
- KMT2E (lysine methyltransferase 2E (inactive))
- ANKRD33B (ankyrin repeat domain 33B)
- CTBP2 (C-terminal binding protein 2)
- RBPJ (recombination signal binding protein for immunoglobulin kappa J region)
- SMURF2 (SMAD specific E3 ubiquitin protein ligase 2)
- FNDC3B (fibronectin type III domain containing 3B)
- ATG5 (autophagy related 5)
- ARL6IP1 (ARL6 interacting reticulophagy regulator 1)
- CENPF (centromere protein F)
- TPX2 (TPX2 microtubule nucleation factor)
- ENAH (ENAH actin regulator)
- SCAF4 (SR-related CTD associated factor 4)
- NFKBIA (NFKB inhibitor alpha)
- HMGB2 (high mobility group box 2)
- TAF1D (TATA-box binding protein associated factor, RNA polymerase I subunit D)
- RHEB (Ras homolog, mTORC1 binding)
- HNRNPH3 (heterogeneous nuclear ribonucleoprotein H3)
- CNOT4 (CCR4-NOT transcription complex subunit 4)
- SBNO1 (strawberry notch homolog 1)
- POLR2B (RNA polymerase II subunit B)
- PDS5B (PDS5 cohesin associated factor B)
- RAD21 (RAD21 cohesin complex component)
- GRB2 (growth factor receptor bound protein 2)
- VAPA (VAMP associated protein A)
- ADAM9 (ADAM metallopeptidase domain 9)
- PRKDC (protein kinase, DNA-activated, catalytic subunit)
- NAP1L1 (nucleosome assembly protein 1 like 1)
- ANXA2 (annexin A2)
- HNRNPD (heterogeneous nuclear ribonucleoprotein D)
- HNRNPK (heterogeneous nuclear ribonucleoprotein K)
- SMC4 (structural maintenance of chromosomes 4)
- PRRC1 (proline rich coiled-coil 1)
- ACTR3 (actin related protein 3)
- SRRM1 (serine and arginine repetitive matrix 1)
- NOP58 (NOP58 ribonucleoprotein)
- EPRS1 (glutamyl-prolyl-tRNA synthetase 1)
- KIF5B (kinesin family member 5B)
- VIM (vimentin)
- G2E3 (G2/M-phase specific E3 ubiquitin protein ligase)
- MBOAT2 (membrane bound glycerophospholipid O-acyltransferase 2)
- SLC5A3 (solute carrier family 5 member 3)
- PSMA6 (proteasome 20S subunit alpha 6)
- HYCC2 (hyccin PI4KA lipid kinase complex subunit 2)
- RLF (RLF zinc finger)
- RIOK3 (RIO kinase 3)
- TBC1D12 (TBC1 domain family member 12)
- PDIA3 (protein disulfide isomerase family A member 3)
- SLMAP (sarcolemma associated protein)
- MARCHF6 (membrane associated ring-CH-type finger 6)
- YES1 (YES proto-oncogene 1, Src family tyrosine kinase)
- PLEKHB2 (pleckstrin homology domain containing B2)
- DSCAM (DS cell adhesion molecule)
- HIF1A (hypoxia inducible factor 1 subunit alpha)
- PPFIBP1 (PPFIB scaffold protein 1)
- FUBP1 (far upstream element binding protein 1)
- SET (SET nuclear proto-oncogene)
- UBR5 (ubiquitin protein ligase E3 component n-recognin 5)
- KMT2C (lysine methyltransferase 2C)
- WDR43 (WD repeat domain 43)
- RNF145 (ring finger protein 145)
- MATR3 (matrin 3)
- MAP4K5 (mitogen-activated protein kinase kinase kinase kinase 5)

Decreased expression (100):
CADM2, CDH10, ERBB4, PCDH9, CDH6, GPC3, PCLO, COL11A1, TRPS1, SMYD3, CTNNA3, CTNNA2, TENM3, HCN1, GAPDH, IMMP2L, SLIT2, HS3ST5, CDH19, TMSB10, GULP1, ADGRV1, ARHGAP15, RPS8, HSPA5,
RPL35A, PCDH7, RPLP1, MBD5, CDK13, TAS2R14, FTL, TPT1, PDE4D, RPL19, USH2A, TRIM2, SEMA3D, GBE1, FOXP2, EIF4G3, RAD51B, SEMA3C, GNAS, COG5, RPL37A, RASAL2, RPL26, KIAA1328, LRRFIP1,
HDAC9, N4BP2L2, AHNAK, MRPS30, SHROOM3, CCDC91, TOX, ZC3H12B, RPL9, COL5A2, DENND5B, PBX3, RBMS3, EIF1, THBS1, LRRC4C, PLEKHA5, ADGRL3, ZCCHC7, ZBTB20, FTH1, ATXN1, FBXO17, HMCN1, SSH2,
RPL31, RPS27A, ENO1, UACA, NCAM2, NHSL1, MYL12A, MED12L, HSPB1, KDM4B, FAM177A1, PLCB4, GOLIM4, GREB1L, FBXL2, NACA, SPTBN1, PARD3B, BMPR2, MEIS2, ISG15, MPG, PEG10, RPS4X, RPL23
